Organism: Homo sapiens
Source: Harmonizome dataset NIBR DRUG-seq U2OS MoA Box Gene Expression Profiles
Set type: drug perturbation
Association: gene-drug perturbation associations by differential expression of gene following drug perturbation
Measurement: gene expression by RNA-seq

Increased expression (4):
- CCT7 (chaperonin containing TCP1 subunit 7)
- MRPL37 (mitochondrial ribosomal protein L37)
- ABHD14B (abhydrolase domain containing 14B)
- RPS15 (ribosomal protein S15)

Decreased expression (6):
SLC61A1 POLR2M SFT2D2 HADH NUDT13 SYNGAP1

Gene set: AC-11-SE07_0.01uM
Dose=0.01uM, Asimadoline, kappa-Opioid Agonists targeting OPRK1 (Novartis, 179340)
Link: https://pubchem.ncbi.nlm.nih.gov/compound/179340
